Set: Investigation Transcripts Presence Dominant-Negative GSE74583 1
Species: Mus musculus
Database: Enrichr library RNAseq Automatic GEO Signatures Mouse
Study: GSE74583
Set type: genes differentially expressed between conditions of a GEO RNA-seq study

Up-regulated or higher (250):
Per2, Nckap1l, Kcnq5, Syt10, Ephb4, Sycp2, Pwwp2b, Nat8f3, Nxf7, Tnfrsf11a, Dot1l, Zbtb17, Adprs, Peli1, Pcdha8, Pdia5, Osbpl3, Nlk, Dcp1b, Gpr3, Ccdc80, Glyctk, Fat3, Sox17, Cd68,
Armc2, Lcor, Angptl2, Afap1l1, Syt12, Nacad, Gm45140, Tgtp1, Cntnap5b, Tchh, Rnf145, Sik2, Inpp5j, Filip1, RP24-545I11.1, Avpi1, Mxd3, Tmod1, Irf4, Nherf1, Iqub, Zfp628, Kcnh1, Sufu, Rpp38,
Cimap3, AC182748.3, Zfp708, Plac9, Wdr86, Mapk4, Ppp1r36dn, Gpr26, Zfp457, Exph5, Chst11, Phlda1, Nxpe5, Svil, Ubn2, Crhr1, Dnajb13, Dnah3, Cd52, Ifi208, Thap4, Gm21983, Slco5a1, Rundc1, Tgfb3,
Ntn1, Cabcoco1, Rgs12, Dhx32, Mei1, Gm28539, Lzts1, Jarid2, Gm9670, Tcf7l1, Hspg2, Kcnf1, Cep104, Numb, Mapkapk3, Pmm2, Rhod, Mall, Gm12168, Art3, Agbl2, Impa2, Sntb1, Gm6039, Hc,
Ptp4a3, Pknox2, Mcm10, Rbp1, Fam78b, Bcor, Etv6, Strip2, Muc3a, Tsku, Zfyve28, Tmem116, Gm15725, Slc17a9, Igfbp6, Frem2, Tenm3, Ednrb, Socs2, Fat1, Gpr55, Gm7935, Krt12, Chst15, Bmp6,
Htr6, Shisa8, Sema5b, Fst, Fosb, Ptpn13, R3hdm1, Atosa, Aebp1, Gm10269, Igf2bp2, Dpm3, Psenen-ps, Cfap77, Nos2, Kmt2d, Xkr6, Ptprn, Pak6, Pcdhb8, Ccdc110, Ddit3, Dhrs3, Gramd4, Cox10,
Gnb4, Pag1, Egr1, Fstl4, Dnmt3a, Gm43540, Prex1, Ube2n-ps1, Wfs1, Dusp14, 4930512M02Rik, Cd72, Zfp51, Kcnip3, Gm16487, 1700030J22Rik, Dtnb, Rhbdl3, Ccdc180, Gimap8, Tll1, Tgfbi, Htr2a, Ptges3l, Gm5111,
Pde9a, Trib2, Spata2l, Gm20458, Irak3, Sik3, Kctd1, Ifitm1, St6gal2, Atp5me, Neto1, Btbd19, Fancd2, Atp6v0a2, Gm10521, Chn2, Krt20, Gm16042, Gpr12, Gm6158, Rai1, Lcp2, Gemin4, GM20425, Pcdhb20,
Naaladl2, Mtf1, Pcdhb6, E2f1, Zfhx2, Tle4, Map3k13, Gja5, Hmgxb3, Nes, Ephx2, Esm1, Dio3, Me3, Rslcan18, Capn15, Fam131b, Tshz1, Arhgef5, Ccn2, Ranbp2, Dpf1, Rnf44, Gm4202, Lonrf1,
Prr7, Cartpt, Ifi47, Traf1, Chdh, Lrba, Nr6a1, Gm32810, Srf, Ripor2, Plxna2, Atxn1l, Snai3, Mtmr4, Spns1, Gas2l2, Pla2g4b, Gm136, Pdyn, Stab1, Tmem86a, Vcl, Mns1, Ticam1, Igf2

Down-regulated or lower (249):
1810010H24Rik, 3110021N24RIK, 9030624G23Rik, A430005L14Rik, A530084C06RIK, Aaas, Abca5, Abcb10, Acadsb, Acot13, Acsl3, Adamts10, Adk, Agbl3, Akap7, Akr1d1, Aldob, Ano5, Aph1c, Aqp7, Ar, Armcx4, Atp13a4, B3galnt1, Bach1,
BC030499, Btbd16, Calcrl, Carinh, Casp9, Cbfb, Ccdc136, Ccdc82, Ccdc91, Cd83, Cdk5rap2, Cdkl1, Cenpa, Cers3, Cers4, Cfl2, Chl1, Chst14, Cib2, Cklf, Cnmd, Col25a1, Copz2, Coq3, Cox5b-ps,
Cpne9, Cracd, Creb5, Cthrc1, Ctps2, D16Ertd472e, Daam1, Dars2, Dpy30, Dpysl3, Dscam, Dusp16, Echdc1, Edil3, Egfl6, Elavl2, Elavl4, Endod1, Endou, Eps8l1, Fam163a, Fam177a, Fam199x, Fam32a, Fancl,
Farsb, Fbxo17, Fkbp14, Fmnl2, Frem3, Fstl5, Fxyd7, Gatd3a, Gbp6, Gemin2, Gldn, Glod4, Glrx, Gm10145, Gm10645, Gm10762, Gm14308, Gm14403, Gm15427, Gm15501, Gm2026, GM21967, Gm28557, Gm3667, GM38400,
Gm42421, Gm4366, Gm4459, Gm4691, Gm4779, Gm6501, Gm6710, Gm6969, GM9747, Gm9843, Golph3l, Gpc5, Grb14, Grik1, Gss, Gstm5, Gstm6, H2bc21, Hadhb, Hcrtr1, Hira, Hmgn2-ps, Hps6, Hspa1a, Hspa1b,
Icosl, Idh1, Idnk, Ifit2, Ifitm10, Ift20, Ilkap, Itpr2, Itprid2, Kcnc2, Kcnip4, Kcnmb2, Klf6, Klhl42, Kndc1, Lama2, Lbr, Lypd6, Mars2, Mblac2, Mecr, Medag, Mettl15, Mrpl58, Mthfd2,
Mzt2, Ndn, Neil2, Nek7, Nelfb, Nell1, Nicn1, Nif3l1, Nipsnap3b, Nme2, Ntng1, Nudcd1, Pakap, Pald1, Pals1, Phykpl, Pla2g7, Plcl1, Plcz1, Plekhg1, Plekhh3, Pnoc, Polr3k, Ppp1r14c, Prmt2ip,
Prorp, Pvalb, Pygb, Rab33b, Rdm1, Rdx, Rflnb, Rhbdl1, Rhobtb3, Rlbp1, RP23-354L15.1, Rpl10-ps3, Rpl10a-ps1, Rps13-ps1, Rps15a, Rps25-ps1, Rps7, Rxfp3, Rxylt1, Sardh, Sass6, Sds, Scarb2, Sccpdh, Scin,
Sdsl, Sec16b, Serpinf1, Slc16a1, Slc1a6, Slc27a3, Slc35e3, Slc35f2, Slc37a4, Slc6a20b, Slco4a1, Spocd1, Spr, Spry1, Sri, St8sia4, St8sia6, Stard3nl, Supt3, Syt13, Tap2, Tbx6, Tm9sf1, Tmem215, Tmem65,
Tmsb15l, Tmt1a3, Top6bl, Tox3, Trmu, Trpv2, Tubb2b, Uevld, Vbp1, Vcp-rs, Vsig10, Washc4, Zap70, Zbed6, Zcchc17, Zfp1002, Zfp202, Zfp268, Zfp52, Zfp583, Zfp748, Zfp760, Zfp874b, Zmat4
